CPC016 ASC 24H-graveoline-10.0
Homo sapiens, Enrichr library LINCS L1000 Chem Pert

Set type: genes differentially expressed after treatment with a drug or compound
Resource: https://clue.io/

Up-regulated or higher (24):
AQP1, ARHGAP15, ASPH, ATXN7L1, BCLAF1, BIRC3, BMP2K, BNIP3L, BRAP, BRD4, CD24, CENPS, CHPF2, DHRS7, DMAC2, DNAJC9, IFNA2, KDSR, LYN, NPHS1, NPHS2, ORC1, PLEKHH3, POLR2K

Down-regulated or lower (52):
- ADH5 (alcohol dehydrogenase 5 (class III), chi polypeptide)
- AGER (advanced glycosylation end-product specific receptor)
- APOC1 (apolipoprotein C1)
- ARHGAP12 (Rho GTPase activating protein 12)
- ARHGAP19 (Rho GTPase activating protein 19)
- ARID4B (AT-rich interaction domain 4B)
- ATP2B1 (ATPase plasma membrane Ca2+ transporting 1)
- ATP6V0E1 (ATPase H+ transporting V0 subunit e1)
- BHLHE40 (basic helix-loop-helix family member e40)
- CDC5L (cell division cycle 5 like)
- CTNNAL1 (catenin alpha like 1)
- CTSE (cathepsin E)
- CUL4B (cullin 4B)
- FUBP1 (far upstream element binding protein 1)
- HOXA10 (homeobox A10)
- HSPH1 (heat shock protein family H (Hsp110) member 1)
- IGHM (immunoglobulin heavy constant mu)
- KCNQ2 (potassium voltage-gated channel subfamily Q member 2)
- LIMCH1 (LIM and calponin homology domains 1)
- LMO4 (LIM domain only 4)
- MAU2 (MAU2 sister chromatid cohesion factor)
- MPZL1 (myelin protein zero like 1)
- MSX1 (msh homeobox 1)
- MYCBP2 (MYC binding protein 2)
- NPEPL1 (aminopeptidase like 1)
- PKLR (pyruvate kinase L/R)
- POLR1HASP (POLR1H antisense, pseudogene)
- PWP1 (PWP1 homolog, endonuclein)
- REEP4 (receptor accessory protein 4)
- RPA1 (replication protein A1)
- RREB1 (ras responsive element binding protein 1)
- SASH3 (SAM and SH3 domain containing 3)
- SNX11 (sorting nexin 11)
- TAF4 (TATA-box binding protein associated factor 4)
- TXNRD1 (thioredoxin reductase 1)
- WASHC3 (WASH complex subunit 3)
- ZNF783 (zinc finger protein 783)
- ZNF787 (zinc finger protein 787)
- ZNF839 (zinc finger protein 839)
- ZNF84 (zinc finger protein 84)
- ZNF93 (zinc finger protein 93)
- ZNHIT1 (zinc finger HIT-type containing 1)
- ZNHIT2 (zinc finger HIT-type containing 2)
- ZNHIT3 (zinc finger HIT-type containing 3)
- ZNHIT6 (zinc finger HIT-type containing 6)
- ZNRF4 (zinc and ring finger 4)
- ZP2 (zona pellucida glycoprotein 2)
- ZRSR2 (zinc finger CCCH-type, RNA binding motif and serine/arginine rich 2)
- ZSCAN12 (zinc finger and SCAN domain containing 12)
- ZSCAN16 (zinc finger and SCAN domain containing 16)
- ZYX (zyxin)
- ZZEF1 (zinc finger ZZ-type and EF-hand domain containing 1)
